Organism: Homo sapiens
Source: Enrichr library LINCS L1000 Chem Pert
Set type: genes differentially expressed after treatment with a drug or compound
Resource: https://clue.io/

Up-regulated or higher (85):
CD55 ANGPT2 SYK POLR1HASP ANO10 USP15 C11orf71 KIF5C RHOV CD3E DCAF11 EPS8L2 FOXC2 ADCY2 DCK CACNG5 ZRSR2 ZNF10 C19orf53 TLCD3A SIRT3 PSMB8 TRIM13 ARHGAP19 CCR9
UTP14A CEP76 FAIM EZH2 RFX5 CASC3 GTF2H3 EDDM3B STIMATE FBXL12 DNAH3 C5 FRMPD4 FSCN1 PAX4 ERAL1 ADCYAP1 ZPBP AKR1C3 AMACR ZP2 RNH1 ATP2B1 CPD ZNF84
FLJ42627 BIRC2 BBX SLC2A6 CAMK2G FAM135A ZNHIT1 GRN ZNF93 APOE CFH EGFR FGFR4 CIB2 ZC3H7B ZNF839 PPCDC SFN TRPM3 DHRS7 PLCE1 TCP11L1 CDH3 CRTC3 CLCA2
HLA-DRA ADH5 ABCA4 GADD45B BTF3P11 AASS APC2 ZNRF4 IFT122 ARL4C

Down-regulated or lower (33):
PPIB, TP53BP1, OXA1L, AKR1C1, ATXN7L1, LOX, CAPRIN1, APBA2, CAPNS1, ITGB5, AOAH, CACNA1I, NUS1P3, FAM234B, HROB, FN1, ARID4B, RECK, CD1E, PMS2P5, RAE1, LPGAT1, HNRNPH2, DAXX, MPP3,
MELK, RPN1, HSPH1, API5, CD86, MAPKAPK2, APRT, DDX3X

Gene set: CPC012 HA1E 6H-BRD-K81795824-10.0
